Organism: Homo sapiens
Source: Harmonizome dataset Carcinogenome Chemical Perturbation Carcinogenicity Signatures
Set type: small molecule perturbation
Association: gene-small molecule perturbation associations by differential expression of gene following small molecule perturbation
Measurement: gene expression by L1000 assay

Increased expression (29):
- KDM5D (lysine demethylase 5D)
- AGL (amylo-alpha-1,6-glucosidase and 4-alpha-glucanotransferase)
- HBA1 (hemoglobin subunit alpha 1)
- HBB (hemoglobin subunit beta)
- DDX3Y (DEAD-box helicase 3 Y-linked)
- EIF1AY (eukaryotic translation initiation factor 1A Y-linked)
- ADO (2-aminoethanethiol dioxygenase)
- GATA3 (GATA binding protein 3)
- ADRB2 (adrenoceptor beta 2)
- USP9Y (ubiquitin specific peptidase 9 Y-linked)
- APBB2 (amyloid beta precursor protein binding family B member 2)
- UTY (ubiquitously transcribed tetratricopeptide repeat containing, Y-linked)
- TSEN2 (tRNA splicing endonuclease subunit 2)
- LMO2 (LIM domain only 2)
- TIPARP (TCDD inducible poly(ADP-ribose) polymerase)
- NLGN4Y (neuroligin 4 Y-linked)
- CUX2 (cut like homeobox 2)
- RTP4 (receptor transporter protein 4)
- ZFY (zinc finger protein Y-linked)
- CEP15 (centrosomal protein 15)
- RPS4Y1 (ribosomal protein S4 Y-linked 1)
- GIMAP6 (GTPase, IMAP family member 6)
- METTL4 (methyltransferase 4, N6-adenosine)
- PSMA4 (proteasome 20S subunit alpha 4)
- MUC1 (mucin 1, cell surface associated)
- CARTPT (CART prepropeptide)
- ZCCHC10 (zinc finger CCHC-type containing 10)
- ART3 (ADP-ribosyltransferase 3 (inactive))
- ARID4B (AT-rich interaction domain 4B)

Decreased expression (22):
COTL1, SMC1A, DIPK1A, HMG20B, KDM5C, LOC124905557, PIH1D1, ZRSR2, USP9X, NT5DC2, UBA1, TUBA4A, IGF2BP2, THAP11, PUDP, OFD1, KDM6A, LPGAT1, IKZF5, ST3GAL1, TARBP1, PNPLA4

Gene set: CRCGN016_MCF10A.TP53.M_24H:C02
pcb126 3.33 um perturbation at 24 h in MCF10A.TP53.M (Carcinogenome)
